# FZD3 knockdown 96h A549

Organism: Homo sapiens
Source: Enrichr library L1000 Kinase and GPCR Perturbations
Set type: genes differentially expressed after knockdown, knockout, mutation or overexpression of the named gene
Resource: https://clue.io/

Up-regulated or higher (300):
A4GALT, AAMDC, ACSL6, AGBL3, AKIRIN2-AS1, ANKRD36BP2, ANP32A-IT1, ARHGAP44, ARHGEF15, ARSF, ASB8, ATG12, ATP10D, ATP5F1E, AVPR1B, BBS9, BPESC1, BTBD18, C10orf95, C14orf93, C8orf44, CA6, CARF, CCDC121, CCDC144A,
CCZ1, CDC40, CEP162, CFAP68, CGA, CHRNB4, CIRSR, CLCN4, CNR2, COX6A1, COXFA4L2, CPQ, CYP2B6, CYP2J2, CYTH4, CZIB, DAB1, DAPP1, DCAF13, DDO, DELE1, DNAH2, DNAJC28, DOCK1, DOP1A,
DUX4L8, EDA, EID1, EIF3K, EIF3M, EPO, ERC1, F2RL2, FAABTP, FAM106A, FAM135A, FAM13C, FAM149B1, FAM168A, FAM186A, FAM193B, FAM20B, FBXO38, FBXO42, FCGR1A, FERRY3, FGA, FRMPD1, FSHR, GCM2,
GFOD3P, GIT2, GLP1R, GLRA1, GLRA3, GLRX, GNRH1, GNRHR, GP6, GPR21, GPR52, GPR65, GREB1, GREB1L, GSC2, GSK3A, H2BC12L, HABP4, HCRTR1, HERC4, HEXA-AS1, HFE, HLA-G, HMGN5, HNRNPA3P1,
HOXA3, IFNA16, IL21, IL5RA, ISG20, KCNS1, KIF3A, KLF12, KLHL35, KLRC3, KRT8, LAMA2, LOC100131510, LOC100294145, LOC100505960, LOC51145, LOC57399, LOC729799, LPL, MAGIX, MAP1LC3C, MAP4K3, MAP6D1, MASP2, MC1R,
MC5R, MCF2, MEST, MFSD11, MGAT1, MGC13053, MGC4859, MLNR, MLXIP, MRNIP, MROH9, MRPS18C, MTRF1L, MUC13, MUC3A, MUC8, MXD3, MYH15, MYO7A, MYT1, NACA, NANS, NCOA2, NEB, NFYA,
NIT1, NKIRAS2, NMBR, NOS2, NOTCH3, NPAP1, NPHP1, NPY2R, NRG2, NRIP2, NVL, OR2B2, OR2W1, ORAI3, PAX1, PCBD1, PCDH11Y, PCDHB17P, PDE4C, PF4V1, PGF, PHF20L1, PHF24, PHF3, PHKA2,
PIAS1, PKD2, PKD2L2, PODNL1, PPARGC1A, PPP2R5D, PPY, PRKCG, PSG11, PSMA2, PSMA5, PTGIR, PTH, PTPRJ, QTMAN, RAB11FIP3, RAB9BP1, RAC1, RARS2, RASGRP2, RAVER2, RBM12B, RFXAP, RGS6, RNF24,
RPAP2, RPL13, RPL21, RPL30, RPL5, RPL6, RPL7, RPL9, RPS10, RPS14, RPS14P3, RPS17, RPS28, RPS6, RPS7, RUNX1, SCAI, SCAPER, SCARB1, SELENOP, SEMA6D, SENP7, SERPINB3, SERPINH1, SERTAD3,
SIGLEC6, SKAP1, SKI, SLC22A2, SLC4A10, SLC6A5, SPATA31F2P, SPG7, SPTBN5, SPTLC3, SSX3, STXBP3, SUGP2, SUMO4, SYCE1L, SYT12, TAF1, TAF11, TAS2R14, TAS2R9, TBC1D29P, TBX1, TBX5, TCAF1, TDRD3,
TEX13B, TEX15, THAP9, TJP3, TMA7, TMEM254, TNFAIP1, TNFRSF1A, TNFRSF4, TNK1, TPR, TPT1, TRADD, TRIM10, TRIM27, TUB, UBA6, UCP2, ULBP1, UTRN, UTS2, VRTN, WDR55, WHRN, WNT10B,
WNT2B, XRCC2, XYLB, ZC3H7B, ZFHX2, ZMAT3, ZNF214, ZNF221, ZNF223, ZNF268, ZNF343, ZNF355P, ZNF391, ZNF394, ZNF471, ZNF507, ZNF536, ZNF674, ZNF76, ZNF770, ZNF780B, ZNF80, ZNF81, ZNF839, ZSCAN26

Down-regulated or lower (300):
ACADS, ACBD4, ACP6, ACTC1, ADAM20, ADNP2, AFAP1, AGPS, AHCYL1, AMELY, ANAPC13, ANP32A, ARFGAP2, ARK2N, ARMC8, ARRB1, ASAP3, ATAD3A, ATG4B, ATP13A3, ATP1A3, BCL2L10, BCOR, BCS1L, BEAN1,
BIRC5, BLVRA, BPNT2, BTK, C2orf72, C3orf52, CAB39, CACNA1S, CACNG1, CAND2, CARHSP1, CASQ1, CASQ2, CAVIN3, CD28, CD44, CDC20, CDC37L1, CDCA8, CDK5R2, CEP55, CFAP74, CHAD, CHAF1A, CHST3,
CKAP5, CLDN11, CLTA, CLTB, CNGB3, CNNM1, CNNM3, COPZ2, CRY2, CSNK1G2, CSRP1, CSRP3, CTSW, CYLC1, CYP20A1, CYP7B1, DAZAP1, DCAF11, DCT, DCTPP1, DESI1, DIO3, DIS3, DKKL1, DUOX1,
DUS4L, ECT2, EDDM3A, ELP4, EMC9, ENOSF1, EPHA1, EPHA5, ERBB3, EWSR1, FAM53B, FBXO21, FGF18, FKRP, FOXM1, FPR3, FUT5, FUT7, GADD45GIP1, GALNT2, GDF15, GFRA3, GGCX, GJB3, GLRX3,
GNAI1, GOLGA2P5, GOSR2, GOT2, GP2, GPAA1, GPN2, GPR107, GPR135, GPR39, GPT, GRIN2D, GTF3C2, GTF3C3, GTF3C4, GUCY2D, H4C6, HAS2, HDGFL3, HLA-DRB4, HMMR, HMOX2, HOXA5, HOXB3, HTR7P1,
ID1, IFT56, IL24, INCENP, INSL6, IRAK1, IRF7, IRGC, KAT8, KCNC2, KCNJ9, KDM4D, KIAA0040, KIF5C, KLHL7, KLK13, KPNA3, KRI1, KRT32, KRT37, KRT38, KRT76, KRT84, LBX1, LGALS4,
LIG3, LIN7B, LMO1, LOC81691, LRP1, LSM5, MAGEA11, MAGEB4, MAGEH1, MALL, MAPKAP1, MARCHF7, MARCO, MCTS1, MECR, MED27, MED4, METTL22, MIS12, MKLN1, MMP13, MRC2, MRPS14, MRPS18A, MTERF1,
MTRR, MYF6, MYH1, MYH6, MYOC, MYOZ2, NAALADL1, NABP2, NACA2, NDUFA8, NEK2, NF2, NFATC1, NIN, NIPBL, NME6, NNT, NPR2, NPR3, NUFIP1, NUP160, OBI1, OR10C1, ORMDL2, OTUD7B,
P2RY2, PARPBP, PCNA, PEX5, PHF7, PIGQ, PIGV, PIK3CB, PLAA, PLEKHF2, PLEKHH3, PLK4, PMS2P1, PMS2P3, PMS2P5, POLB, POLR2E, POLR2L, PPP1CB, PPP1R17, PPP1R2, PPP1R2C, PRKAG2, PRKCA, PRKCH,
PRPF19, PSD4, PSMC3, PSMC3IP, PTBP3, PTCD1, PUF60, PYCR3, RAD51, RAD51B, RCE1, RHBG, RNF121, RNF126, ROS1, RXYLT1, SAMD4A, SCN1B, SHARPIN, SHB, SHBG, SHCBP1, SLC13A2, SLC25A40, SLC35C1,
SLC5A12, SMAD6, SMARCC2, SMC2, SMG6, SNX16, SNX7, SOCS3, SPEN, SPRR3, SPTBN2, SQSTM1, SRBD1, SRC, SSTR1, ST8SIA2, STK11, STK16, STOML2, SUCLG1, SYNJ2, TACC1, TBL2, TCEAL4, TCP11L1,
TIMM10, TMCO1, TMEM248, TOP2A, TOP3A, TPRA1, TRAF3IP2, TRIB3, TRIO, TRIP12, TRIP13, TTC23, TTK, TUBA3D, TXN2, TXNRD1, TYMS, UBA7, UBE2D1, ULK4, USP11, VWA7, YBX2, ZBTB32, ZNF408
